Organism: Homo sapiens
Source: Enrichr library RNAseq Automatic GEO Signatures Human
Set type: genes differentially expressed between conditions of a GEO RNA-seq study

Up-regulated or higher (250):
ABCA1, AC013461.1, ACAP2, ACSL4, ACVR1, ADAM10, ADGRG3, ADIPOR1, AGO4, AGPAT4, ANKRD42, APAF1, APH1B, ARHGAP26, ARHGEF35, ASPH, ATG2A, ATP2A2, ATP7A, ATP8B4, ATXN1, B3GNT7, BLTP3B, BRD3OS, C11orf96,
C1orf21, CAB39, CACNA2D4, CCDC120, CCNE2, CD14, CD300E, CD93, CDCP1, CDK1, CDK2, CDK20, CDKN1B, CEBPB, CERS2, CFAP20, CHST15, CLEC4A, CLGN, CLIP1, CMAHP, CSNK1E, CSRNP2, CTDSP2, CTSL,
CXCL1, CXCL3, CXCL5, CXCL6, CYTIP, DCUN1D3, DIP2A, DNMBP, DONSON, DPY19L1, DYRK1B, DYRK3, EBF1, EGLN1, EMSY, ENOSF1, EPB41L3, EPS15L1, EREG, ETHE1, ETS2, FAM161B, FAR2, FBXL20, FBXW2,
FCAR, FCER1G, FCGR2A, FCMR, FERMT2, FGD4, FNDC3B, FOSL2, FOXO3, FPR1, FPR2, FRAT1, FRAT2, FURIN, GALC, GALNT4, GASK1B, GK, GK5, GLIS3, GNA12, GNA15, GPAT3, GRK6, GSTO1,
HAS1, HGSNAT, HIF1A, HMGN5, HNMT, HS3ST1, IL10, IL1R2, IL24, IPMK, IQGAP2, ITGAV, ITPRIP, ITSN1, JAKMIP2, KBTBD8, KCTD5, KIAA0753, KIF14, KIF3B, KIFC3, KLHL2, KREMEN1, LAIR2, LBR,
LIMS1, LIN54, LPAR4, MALT1, MAP3K4, MAST3, MBOAT7, MBP, MCEMP1, MEI1, MET, METTL9, MIDN, MMP14, MMP19, MOAP1, MPZL1, MSANTD3, MXD1, MYO7A, NBPF1, NCS1, NEK7, NKIRAS1, NPC1,
NPTN, NSF, NT5E, OLR1, OSBPL11, PAPSS2, PDE4A, PDLIM2, PFKFB3, PHC2, PHF1, PINK1, PJA2, PLD1, PLEKHG2, PLEKHM1, PLPPR2, POLD3, PPARD, PPM1A, PRDM8, PTGR1, PTGR3, QPCTL, QSOX1,
RABGEF1, RANBP9, RASA2, RHOH, RIPOR2, RNF13, RNF149, RPS6KA3, RSPO3, RUBCNL, SAMSN1, SAXO6, SCAMP1, SEC62, SEMA4C, SENP7, SERPINB2, SERPINB4, SGMS1, SH3BP5, SIK3, SLC11A1, SLC16A10, SLC16A6, SLC19A2,
SLC25A37, SLC26A11, SLC26A2, SLC49A4, SLC4A7, SLC6A8, SMAGP, SMOX, SMPDL3A, SNAPC1, SOS2, SP3, SPACA6, SPATA6, SSBP2, SSBP3, ST3GAL1, STK38L, TAOK3, TCP11L2, TFDP1, TGFBI, TGIF1, THBD, TLR2,
TMEM165, TMEM234, TMEM255B, TMEM44, TNFRSF1B, TOM1, TOM1L2, TPD52L2, TRAF3IP2, TSC22D1, TSHZ1, TWSG1, VAMP4, VCAN, WDHD1, WDR37, WDR91, XKR8, YPEL2, ZMYM2, ZNF217, ZNF319, ZNF469, ZNF609, ZNF703

Down-regulated or lower (250):
CXCL10 PRPF19 MCCC2 PGAM1 DIPK2A ELP2 ZNF124 MX1 SPN NCF1C CSPP1 NDUFA10 PALB2 SPRYD4 UTP20 MACC1 FXYD6 MRPL38 FRMD3 NAT10 STEEP1 PLD6 NEU3 UTP15 OTUD4P1
FKBP5 OPA3 TTC27 IDH3A WASHC2C POGLUT1 EHD4 PNPT1 SRRD NOL6 RBM34 SRGAP2 NOP14 RP11-358L22.2 C4A ACAT1 NUPR1 SLC38A5 JAGN1 ATAD3C AICDA GCNT1 LYAR EEF1A1P25 WDR77
RUMY4 ZFYVE9 CFAP45 SDAD1 WDR43 HSH2D NUDCD1 MRPL21 FABP5 EIF5B SSB TRMT44 GALNT11 RBM28 DDX19A NOC3L EPRS1 WDR4 CXCL11 ZNF618 GOLM1 TOMM22 SYNPO2 LMNB1 MTRR
WDR46 SNRPD1 SNRPF RCC1L RBM19 TTC21A PDGFRL TMPRSS13 SLC2A5 LINC03124 C8orf33 GCN1 RAB29 TNFSF15 CD40 BYSL TMA16 PPM1K INCA1 HSPE1P3 DTX4 IGFBP4 GPATCH4 GUCY1A1 EEA1
DUXAP9 SCIN STAT6 BCL2L13 CXCL9 FOXC1 MAK16 HSPD1 MRPS5 CROCCP3 QRSL1 BOD1 IFITM3 COA7 DDX28 COX10 MRPS17 ENO1P1 PTGER4 RRP15 MRPS18B AC025335.1 GPR31 MAGOHB ARHGAP28
LRPPRC APPL1 LARS1 SENP3 NEURL3 FUT4 TBX19 PTDSS1 ABCA9 UTP4 THOC1 RUMY1 TMEM131L GGT6 BCAR3 CCT3 ST7 TRIAP1 IFI44L CYP51A1 TIMM8B LIG3 PUM3 TXLNA ZNF202
ORAI1 TRADD ATF5 HIRA RCN1 NFIX LIMS2 BZW2 SNX5 TSR1 METTL2A FMNL3 KXD1 SLIRP GCNT2 ITGA10 HERC5 LTA ELP3 HESX1 MRTO4 KCNK5 BCCIP TNFSF10 DGKH
TRMT13 SENP8 VARS1 NUFIP1 CFAP91 IFITM1 CCT2 TUFT1 RXFP1 EMC1 PWP1 DHX58 IKBKB MRPL1 EMG1 NOC2L ICOSLG FAHD1 USP18 STX18 PATZ1 LGALS9 ARHGAP31 AP1S3 NCF1B
NBEAL2 UNC93B1 NOL10 SLC37A1 ASCL2 TENT5A MRPL27 SPAG1 PRDM15 CTU2 ZNG1E FARSB C4B EARS2 AKT1S1 TIFAB PARP12 IL12B KCTD14 UTP14A RCL1 ARHGEF3 TRIM14 RP11-1036E20.7 MPDU1
HMGA1 MRM3 RPUSD4 RP11-113D6.10 SP140 SMYD5 TTF2 MPEG1 INPP5F NSUN4 COLQ BCL2 CLINT1 METTL2B TRMT1 RP11-500M8.7 TNFRSF4 PLA1A TSSK4 NCF1 USP10 IL12A GLOD4 WDR75 IPO11

Set: Gpbar1 Agonism Broad Blocking GSE57494 2
Study: GSE57494
